# GSE122348 REGN1193 FatDiet Mm Liver

Organism: Homo sapiens
Source: Enrichr library Diabetes Perturbations GEO 2022
Set type: genes differentially expressed in disease samples or models against controls
Resource: https://appyters.maayanlab.cloud/#/Gene_Expression_T2D_Signatures

Up-regulated or higher (176):
TNFSF13, MAP6, SLC25A22, HAPLN1, TSGA13, TUBA8, PCDH20, RIC3, TUBB2B, GJB6, CNNM1, KBTBD13, SPINK5, GAS2, RAB3B, REC114, SLC25A25, A1BG, NXPH1, SPTLC3, MOAP1, SPATA33, FADS3, RAD54B, RHBDL2,
DNTT, SLC7A2, SLC30A3, FAM110B, MYO1H, CDH18, HHIP, STAP1, MELK, GCOM1, CRAT, CC2D2B, CIDEC, ZBTB9, ATP4A, TRIM59, KLHL31, GLS2, MCM2, NFASC, TTYH1, NEK2, FADS2, GOT1, CELF4,
GRID1, GPRC5B, ZAP70, ELOVL5, KRT23, FGF21, FAM184B, TROAP, MTHFD1L, ANKRD23, ASS1, SAMD10, KBTBD12, CACNA1F, GNGT1, LRIT2, MYBL2, CCNO, VWA3B, ACMSD, SSTR2, ETNPPL, FUT2, KNTC1, RASL10A,
PRELID2, FAM25C, GSTM2, SLC2A10, FUT1, CENPH, FAM50B, CIDEA, UHRF1, CACNB1, PPP1R3G, PRSS50, FGF18, GNAT1, ANXA2, BEX4, KRT79, ORC1, GABBR2, GUCY2C, PCDHGB4, SNCA, PLA2G2D, FADS1, HSF5,
GAS1, PDE4B, MYCN, PHOSPHO1, NUP62CL, PTPRT, ELOVL3, LMOD3, TUBB2A, SGPP2, PCK1, KBTBD6, PCDHGA7, MYOM3, CAMK2N2, B3GNT4, LOXL4, HCAR1, GSTO2, ATP2B2, SLC1A4, MFSD2A, SLC3A1, RNF212, MAP3K15,
SLC4A1, LHPP, UNG, CAPN11, STXBP5L, APBA2, SDSL, ATF5, CTCFL, PITX3, PRR18, G0S2, SDS, GNAT2, LRRC15, MMD2, LAMB3, TREH, OSCAR, PLIN4, TMEM266, CYP17A1, ARSG, NEFH, FBXL7,
STYX, PRIM1, GDF9, CBS, ESR2, APLN, NODAL, MAB21L3, HSD17B1, OAT, BCL2L14, DCST2, ANGPTL1, CHN1, CGREF1, SGK2, RGS7, BEND6, CLSTN3, GNPDA1, NRAP, NR4A1, MCIDAS, KCNRG, HAO2,
CNTN1

Down-regulated or lower (156):
FMN2, CALB1, EGR2, RASD1, NREP, WIF1, GPCPD1, CD8A, TSPAN32, SGCD, CD300LB, EPDR1, EIF4E3, LMOD2, TMEM150B, CBR3, TRIM46, HSD3B1, ARHGAP22, ASB4, ACOD1, RAET1E, PCDHGA11, PRKAG3, CES4A,
EIF4EBP3, PDE6C, GZMK, SYNE4, TAF9, CCDC3, DUSP2, CX3CR1, SOBP, CCR2, FMO3, GADD45B, UBD, RARRES1, KCNQ3, SYTL3, CXCR4, HAMP, CIB3, CD4, CLEC5A, PCNX2, KCNMB1, SMAD9, SEMA4D,
SSC5D, ALDH1A2, PCDHB9, CCL19, PCP4L1, CXCL9, IFI44, MYH8, NXNL1, IL12B, LY75, ABCC12, MSX1, S100A4, GZMB, SPRY4, GPNMB, PTPN22, TRIM36, MAP2K6, CD7, PFKFB3, COL27A1, CYP7A1, PLS1,
MS4A4A, PCDHGA10, PTGDR, LRRC17, MSMP, SLC15A2, HSPA1B, GRIA3, RGS16, ELFN1, YY2, GULP1, FAM13C, PACSIN1, CXCL10, HAS3, COL1A1, PNPLA3, GDF3, TLR2, LIF, GEMIN4, GYPC, CXCL14, IKZF2,
ZBP1, DEFB1, SLAMF9, DDIT4, CCL4, PLEKHH1, EMB, SPRR1A, PARP8, HAVCR2, TSKU, PHGDH, ASPRV1, CELF5, GBP2, SLC12A3, CPXM1, ATP1A3, SORCS3, CD177, IFIT1, GPX7, F2R, TBX21, PRRG4,
MMP13, TNFSF8, SMPD3, TAGAP, ITGAX, SLA, MDGA1, CAV1, B3GALT1, SERPINA9, RAB40B, NR4A3, PDZK1IP1, ATP6V0D2, KCNT2, WASF3, CCL5, TLR1, IGSF9, CEACAM16, PSTPIP1, MOXD1, DIO3, S100G, BSN,
CD14, UBASH3A, YDJC, BLNK, CCL22, CCR3

Study: GSE122348
